# CPC013 PC3 24H-s1011-10.0

Organism: Homo sapiens
Source: Enrichr library LINCS L1000 Chem Pert
Set type: genes differentially expressed after treatment with a drug or compound
Resource: https://clue.io/

Up-regulated or higher (43):
- DTL (denticleless E3 ubiquitin protein ligase adapter)
- CCKBR (cholecystokinin B receptor)
- FBXL6 (F-box and leucine rich repeat protein 6)
- GULP1 (GULP PTB domain containing engulfment adaptor 1)
- BAZ2A (bromodomain adjacent to zinc finger domain 2A)
- PAGR1 (PAXIP1 associated glutamate rich protein 1)
- CD164 (CD164 molecule)
- CYP2E1 (cytochrome P450 family 2 subfamily E member 1)
- MELK (maternal embryonic leucine zipper kinase)
- GRID2 (glutamate ionotropic receptor delta type subunit 2)
- GYS1 (glycogen synthase 1)
- CACNA1D (calcium voltage-gated channel subunit alpha1 D)
- HSPH1 (heat shock protein family H (Hsp110) member 1)
- PTK2B (protein tyrosine kinase 2 beta)
- BCAT2 (branched chain amino acid transaminase 2)
- GPR153 (G protein-coupled receptor 153)
- RSU1 (Ras suppressor protein 1)
- ATP9A (ATPase phospholipid transporting 9A)
- CROCC (ciliary rootlet coiled-coil, rootletin)
- GNAQ (G protein subunit alpha q)
- CGREF1 (cell growth regulator with EF-hand domain 1)
- APOE (apolipoprotein E)
- NREP (neuronal regeneration related protein)
- FN1 (fibronectin 1)
- GUCY1B1 (guanylate cyclase 1 soluble subunit beta 1)
- CCR3 (C-C motif chemokine receptor 3)
- C2CD5 (C2 calcium dependent domain containing 5)
- MAIP1 (matrix AAA peptidase interacting protein 1)
- CDKN2A (cyclin dependent kinase inhibitor 2A)
- CT62 (cancer/testis associated 62)
- CA5BP1 (carbonic anhydrase 5B pseudogene 1)
- BSPRY (B-box and SPRY domain containing)
- ASRGL1 (asparaginase and isoaspartyl peptidase 1)
- IGHM (immunoglobulin heavy constant mu)
- COL8A2 (collagen type VIII alpha 2 chain)
- ITGA4 (integrin subunit alpha 4)
- UBQLN2 (ubiquilin 2)
- EPOR (erythropoietin receptor)
- CBLL1 (Cbl proto-oncogene like 1)
- PKP3 (plakophilin 3)
- GUCY1B2 (guanylate cyclase 1 soluble subunit beta 2 (pseudogene))
- ACO2 (aconitase 2)
- ATN1 (atrophin 1)

Down-regulated or lower (48):
AFF1, BLTP1, COPS7B, BDH2, PLEKHH3, MTERF3, AP1M2, CALM1, GPD2, HNRNPH3, BEX4, F7, BCAR3, ASXL2, BAHCC1, ATG9A, IL21R, ATF1, DAPK3, IL22RA1, CTSE, CAPZA2, ZSCAN18, TFEB, DNAI2,
KCND3, HTR5A, PPIA, HEBP1, ATF4, ADRA1A, DTX2, ADAMTS7, LHCGR, AHNAK, FAM162A, CHRNA3, ALDOA, BBS4, ASB4, BBS10, EPB41L1, FEZ2, CHEK1, ALDH9A1, CLEC1B, CCND1, FRMPD1
